Organism: Rattus norvegicus
Source: Enrichr library TG GATES 2020
Set type: genes differentially expressed in rat or human cells and tissues after a compound
Resource: https://toxico.nibiohn.go.jp/english/

Genes (1639):
2810025M15Rikl, A3galt2, Aadac, Aadat, Abat, Abca1, Abca3, Abca8, Abcb1a, Abcc2, Abcc4, Abcc8, Abcd1, Abcg1, Abhd1, Abhd14b, Abhd3, Abl2, Ablim1, Abtb3, Acacb, Acad11, Acad9, Acadl, Acadm,
Acadsb, Acat1, Dap, Acbd5, Acbd6, Acer2, Ackr3, Ackr4, Acly, Acot13, Acot2, Acot3, Acot4, Acox3, Acsbg1, Acsl1, Acsm3, Adam10, Adamts7, Adamtsl2, Adck5, Adcy4, Adgra3, Adgre1, Adgrg1,
Adgrl4, Adgrv1, Adh1c, Adhfe1, Adi1, Adipor2, Adora1, Adora2a, Adss1, Adtrp, Afg1l, Afmid, Afp, Agl, Agmo, Agpat3, Ahsp, Aig1, Ajuba, Ak1, Akap8l, Akip1, Akr1c1, Akr1c14, Akr1c3l1,
Akr1c8, Akr1e2, Akr7a3, AKR7A5, Alas2, Albfm1, Aldh1b1, Aldh1l1, Aldh3a2, Aldh4a1, Aldh5a1, Aldh9a1, Aldoa, Aldob, Alox15, Alox5ap, Alpl, Als2cl, Ammecr1l, Ampd3, Amt, Amy1, Ang, Angptl3, Ankh,
Ankrd24, Ano7, Ano9, Anp32a, Anxa1, Anxa2, Anxa3, Anxa4, Aoc1, Ap1s3, Apbb1ip, Apbb3, Apmap, Apoa4, Apoc2, Apol7a, Apol9a, Apon, App, Aprt, Aqp11, Aqp8, Arhgap12, Arhgap27, Arhgap30,
Arhgap42, Arhgap6, Arhgap9, Arhgdib, Arhgef10l, Arhgef19, Arhgef37, Arid5b, Arl11, Arl6ip1, Armc9, Arpc1b, Arpc4, Arsl, Asah1, Asap2, Asb1, Ash1l, Asns, Aspdh, Asph, Ass1, Atad3a, Atg16l2, Atg9a,
Atl3, Atosa, Atp13a2, Atp2b2, Atp5f1c, Atp8b1, Atp8b4, Atpaf1, Atrn, Atxn1l, Atxn2, Atxn7l1, Avpr1a, Awat1, B3gnt7, B4galt1, B4galt5, B4galt6, Bace2, Bak1, Batf, Bbox1, Bbs2, Bcat1, Bckdhb,
Bcl10, BCL2A1A, Bcl3, Bcl6b, Bdh1, Bhmt2, Bkgd, Blk, Bloc1s5, Bloc1s6, Bmal1, Bmf, Bmp6, Bmpr2, Bnip3, Bphl, Brd10, Bst2, Btbd2, Btg2, Btg3, C11h3orf70, C13h1orf21, C1galt1, C1h19orf12,
C1qb, C1qc, C1qtnf1, C1rl, C1S1, C2cd2, C2cd2l, C2h4orf46, C4bpa, C4bpb, C5ar1, C5h1orf210, C8g, Ca3, Ca4, Ca5a, Ca8, Cabp1, Cacybp, Calr3, Calu, Cant1, Capg, Cars2, Casp7,
Cav2, Cavin3, Cblb, Cbr4, Ccdc107, Ccdc125, Ccdc85c, Ccl20, Ccl21, Ccl26, Ccl3, Ccl7, Ccna2, Ccnb1, Ccnd1, Ccnd3, Ccr1, Cd163, Cd164, Cd320, Cd33, Cd38, Cd40lg, Cd44, Cd47,
Cd48, Cd52, Cd53, Cd59b, Cd5l, Cd63, Cd74, Cd9, Cd99l2, Cdadc1, Cdc20, Cdc42ep3, Cdc50b, Cdca3, Cdip1, Cdk18, Cds1, Cdv3, Ceacam1, Cebpd, Cebpz, Cela1, Celf1, Cep70, Cert1,
Ces1c, Ces1d, Ces1e, Cfd, Cfh, Cfl2, Cgn, Chac1, Chac2, Chchd10, Chd1l, Chi3l1, Chic1, Chka, Chn2, Chpf, Chsy1, Cib2, Cic, Cidea, Cimap1b, Cinp, Cks2, Clcn5, Clec12a,
Clec4a3, Clec7a, Clic1, Clic2, Clic4, Clpx, Clybl, Cmbl, Cmtm6, Cmtr1, Cmya5, Cndp1, Cnga3, Cngb1, Cnn3, Cnpl, Col12a1, Col18a1, Col1a1, Col1a2, Col4a1, Col4a2, Col4a5, Col5a2, Col6a3,
Copg2, Coq10a, Coq5, Coq8a, Coq9, Coro1a, Coro1c, Coro7, Cotl1, COX20B, Coxfa4l3, Cpb2, Cpne8, Cpped1, Cpq, Cpt2, Crebzf, Crem, Crot, Cry1, Cryl1, Crym, Cryz, Csad, Csf1r,
Csf2rb, Csf3r, Csnk1d, Csnk1e, Csrp1, Cst7, Ctf1, Cth, Ctla2a, Ctnna3, Ctss, Ctsz, Cul2, Cxcl1, Cxcl11, Cxcl12, Cxcl16, Cxcl9, Cxcr2, Cxcr4, Cxxc1, Cyb561, Cyb5r3, Cyba, Cybb,
Cyfip2, Cygb, Cyp1b1, Cyp2a2, Cyp2b3, Cyp2c23, Cyp2d2, Cyp2d3, Cyp2d4, Cyp2e1, Cyp2f4, Cyp2j3, Cyp2t1, Cyp2u1, Cyp39a1, Cyp3a23-3a1, Cyp4f1, Cyp4f6, Cyp7b1, Cyrib, Dbi, Dbndd1, Dcaf11, Dcakd, Dcn,
Dcxr, Ddc, Ddx19b, Defa5, Dele1, Dennd2a, Depdc7, Dera, Dgkd, Dgkq, Dhrs13, Dhtkd1, Dio1, Dlgap1, Dmac2l, Dmap1, Dmgdh, Dnaaf9, Dph3, Dpp4, Dpp7, Dpt, Dpyd, Dpys, Dram1,
Dsc2, DSG1A, Dstl1, Duoxa1, Dusp2, Dusp6, Dynll2, DYNLT1A, Dynlt3, Eaf2, Ebi3, Echdc2, Echdc3, Eci1, Eci2, Ecm1, Ecscr, Ect2, Ednrb, Eea1, Eef1b2, Eef1g, Eeig2, Efemp2, Egr1,
Ehd3, Ehd4, Lbp, Ehhadh, Ei24, Eif1a, Eif3m, Eif4ebp3, Elapor1, Elovl2, Elovl5, Elovl6, Emc1, Emc9, Emilin2, Emp3, Enc1, Entpd5, Epb41l5, Epcam, Ephx1, Eppk1, Eprs1, Erg28, Ergic1, Eri2,
Erp44, Esam, Esm1, Ethe1, Etnk2, Ets2, Extl1, Ezr, F5, Faap20, Fabp4, Fads1, Fads2, Fahd1, Fahd2a, Fam117a, Fam149a, Fam220a, Fam3c, Faxdc2, Fbln5, Fbxo46, Fbxo5, Fbxo9, Fbxw7,
Fcer1g, Fcgr2b, Fcgr3a, Fchsd2, Fcnb, Fdx2, Fdxr, Fech, Fer1l5, Fermt3, Fez2, Fga, Fgf13, Fgf21, Fgf23, Fgfr1, Fgfr3, Fggy, Fgl1, Fgr, Fig4, Filip1l, Fitm1, Fkbp11, Fkbp4,
Fkbp5, Flii, Flrt2, Flvcr2, Fmnl2, Fmo1, Fmo3, Fmo4, Fmo5, Fn3k, Fn3krp, Fndc3b, Fndc4, Folr2, Fosl2, Foxa1, Foxa3, Foxh1, Foxq1, Fpgs, Ftcd, Fut4, Fxyd1, Fxyd5, Fyb1,
Fyco1, Fzd4, G0s2, Gadd45a, Gadd45b, Gadl1, Galnt11, Galnt2, Gamt, Gas2, Gas5, Gas6, Gatb, Gbe1, Gbp7, Gcdh, Gcgr, Gchfr, Gckr, Gclc, Gcnt2, Gdf11, Gfm1, Gfra1, Gfus,
Gga2, Ggta1, Ghrl, Gid4, Gimap5, Gja5, Gjb1, Gjb2, Gjd3, Gldc, Glipr1, Glrx, Gls2, Glyat, GM11575, GM13377, GM20498, Gmfg, Gmnn, Gnat1, Gne, Gngt2, Gnmt, Golm1, Golt1b,
Gpam, Gpat4, Gpc4, Gpld1, Gpr173, Gpr68, Gps1, Gpt, Gpt2, Gpx1, Gpx2, Gpx7, Grem2, Grhl1, Grk5, Grk6, Grpel2, Gsap, Gsr, Gsta1, Gstk1, Gstm1, Gstm2, Gstm3, Gstm4,
Gstm7, Gstp3, Gstt3, Gstz1, Gtf2b, Gtf2i, Gtpbp4, Gucy1a1, Gucy1b1, Gucy1b2, Gucy2c, Gulo, H2al2l, H6pd, Hagh, Hamp, Hao1, Hao2, Hcfc1r1, Hck, Hcst, Hdac11, Hebp1, Hectd2, Helz2,
Hemgn, Hes6, Hgd, Hibadh, Hibch, Hint3, Hlx, Hmgcs2, Hmmr, Hmox1, Hnrnpa3, Hnrnpdl, Hoga1, Hopx, Hsd11b2, Hsd17b10, Hsd17b11, Hsd17b12, Hsf2, Hspa14, Hspa4l, Hyal2, Hyal3, Hyi, Hykk,
Hyls1, Id1, Id4, Idh3a, Idh3g, Ier3, IFI211, Ifi27l2a, Ifi30, Ifi35, Ifi44, Ifi44l, Ifit3, Ifitm1, Ifitm2, Ifitm3, Ifnar2, Ifngr1, Ifngr2, Igf2bp3, Igfals, Igfbp1, Igfbp2, Igfbp3, Igfbp4,
Igfbp7, IGHM, Igsf11, Igsf6, Igtp, Ihh, Ikbkb, Il18bp, Il1b, Il1r1, Il1r2, Il1rap, Il1rn, Il2rg, Il33, Il6st, Il7, Il7r, Immt, Impdh2, Inhba, Inhbb, Inhbe, Inmt, Insig2,
Ipo11, Ipp, Iqgap1, Irak3, Irf1, Irf6, Irf7, Irf9, Irs2, Irs3, Isg15, Islr, Isoc1, Isy1, Isyna1, Itfg1, Itgal, Itgam, Itgb2, Itm2c, Ivd, Ivns1abp, Jak2, Jak3, Jam2,
Jam3, Junb, Kank1, Kat14, Elk3, Kcnj8, Kctd2, Kctd9, Kdelr3, Kdr, Khk, Khnyn, Kif16b, Kif22, Kifc2, KIS2, Klc4, Klf2, Klf4, Klf6, Klhl7, Kmt2e, Kng2, Krt18, Krt4,
Krt79, Kyat1, Kynu, L3hypdh, Lactb2, Lama3, Lamc2, Laptm5, Large1, Lclat1, Lcmt1, Lcn2, Lcp1, Lcp2, Cdk1, Ldhb, Ldhd, Lepr, Letm1, Lgals3, Lgals9, Lgalsl, Lgmn, Lgsn, Lhpp,
Lias, LILRA3, LILRB4A, Lima1, Limd2, Lims2, Lin37, Lin7a, Lipc, Lman2l, Lnx2, LOC100910286, LOC100911030, LOC100911033, LOC100911506, LOC100912449, LOC100912602, LOC102546432, LOC102546992, LOC102547700, LOC102548205, LOC102549726, LOC102550246, LOC102550606, LOC102550824,
LOC102552343, LOC102555503, LOC102556004, LOC134484068, LOC501038, LOC684841, Lonp2, Lpl, Lrat, Lrg1, Lrp1, Lrp5, Lrrc28, Lrrc8c, Lsm8, Lsp1, Ltbp1, Ltc4s, Ltn1, Lum, Lurap1l, Lypd1, Lypd8l1, Lypla1, Lyrm1,
Lysmd2, Lysmd4, Lyst, Lyz2, Lzts3, Mab21l3, Macrod1, Magix, Manea, Maoa, Maob, Map2k6, Map3k8, Map7d1, Mapt, Marveld1, Masp2, Mbnl2, Mbnl3, Mcam, Mccc2, Mcee, Mcf2l, Mcrip2, Mdh1,
Mdp1, Me1, Me3, Mef2c, Meis1, Mettl15, Mex3c, Mfge8, Mgll, Mgp, Mgst3, Mid1ip1, Mif, Mims2, Mipep, Mki67, Mkln1, Mkrn1, Mlxipl, Mmaa, Mmd2, Mmgt1, Mmp14, Mmp15, Mmp23,
Mmp24, Mmp8, Mmut, Mocs2, Mpc1, Mpdz, Mppe1, Mreg, Mro, Mrpl1, Mrpl15, Mrpl16, Mrpl19, Mrpl39, Mrps33, Mrps9, Msln, E2f2, Mst1, Mt2, Mthfd1, Mtmr11, Mtmr7, Mto1, Mturn, Mup4l1,
MUP8, Mvp, Mx2, Myadm, Myl9, Mylip, Myo18a, Myo1d, Myo1f, Myorg, Mzt2, Nab2, Nadk2, Nampt, Nap1l1, Napsa, Nav2, Nceh1, Ncf1, Ncf4, Nckap1l, Ndc1, Ndrg1, Ndrg2, Ndufb10,
Ndufs1, Ndufs3, Ndufs7, Nectin2, Nectin3, Nedd4l, Nek6, Neurl3, Nfam1, Nfib, Nfix, Nfkb2, Nfkbiz, Cbfb, Nherf1, Nhsl3, Nim1k, Ninj1, Nipsnap1, Nme2, Nme3, Nmrk1, Nnmt, Nol3, Nopchap1,
Nos1ap, Nostrin, Nox4, Np4, Npas2, Npdc1, Npl, Npw, Nr1i3, Nr3c1, Nr4a1, Nrbp2, Nrep, Nrip1, Nt5dc1, Nt5e, Ntpcr, Nucb2, Nucleolin, Nudt12, Nudt14, Nudt4, Numb, Nupr1, Nus1,
Nusap1, Nutf2, Nxt1, Oas1a, Obp3, Ociad2, Olr1, Olr59, Oplah, Optn, Orc5, Omd, Orm1, Ormdl3, Osbpl1a, Osbpl9, Ost4, Ostn, Otc, Otub2, Otulinl, P2rx4, P2rx7, Pabpc1, Pabpc1l2a, Pabpc4,
Palmd, Papss2, Paqr7, Paqr9, Parp12, Parp14, Pcca, Pcdh17, Pcdh18, Pced1a, Pcnp, Pcolce, Pcsk5, Pcsk6, Pdcd6ip, Pde4b, Pde4dip, Pdk1, Pdk2, Pdk4, Pdlim1, Pdpk1, Pdpn, Pebp1, Pecr,
Pepd, Perp, Pex11a, Pex16, Pex19, Pex5, Pf4, Pfkfb1, Pgap1, Pgk1, Pglyrp1, Pgpep1, Pgrmc2, Phf19, Phgdh, Phkb, Phlda3, Piezo1, Pigp, Pik3c2g, Pilra, Pip4k2a, Pkdcc, Pklr, Pkp2,
Pla1a, Pla2g12a, Pla2g15, Pla2g2a, Plaur, Pld3, Plec, Plek, Plekha5, Plekhb1, Plekhh1, Plgrkt, Plin2, Plod2, Plpp2, Plpp5, Plppr3, Plrg1, Pls1, Pls3, Plscr1, Pltp, Plxnb1, Pm20d1, Pm20d2,
Pmepa1, Pmm1, Pnisr, Pnkd, Pnpla3, Pon1, Pon3, Pop7, Popdc2, Poteml2, Pou6f1, Ppa1, Ppa2, Ppard, Ppargc1b, Ppdpf, Ppia, Ppif, Ppm1b, Ppox, Ppp1r18, Ppp1r3b, Ppp2r2b, Ppp2r5e, Pprc1,
Prcd, Prickle2, Prkaca, Prkar1b, Prkar2a, Prkcb, Prkce, Prkci, Prkcz, Prnp, Procr, Prodh1, Prodh2, Prps2, Prpsap2, Prss23, Prss32, PRSS43, Psat1, Psd3, Psmb9, Psmc6, Psmd11, Psmd14, Psmd5,
Psmd9, Psme4, Psmf1, Pstpip1, Ptbp2, Ptger3, Ptges, Ptgr1, Ptgr2, Ptk2b, Ptms, Ptn, Ptpdc1, Ptpn1, Ptpn18, Ptpn2, Ptpn3, Ptprc, Ptprd, Ptprf, Ptprj, Ptprk, Ptprr, Ptprs, Ptprz1,
Purb, Pxylp1, Pygl, Qdpr, Qpct, Qsox1, R3hdm2, Rab14, Rab17, Rab30, Rab40b, Rab4b, Rab5b, Rab7a, Rabep1, Rac2, Racgap1, Rad51b, Raf1, Ramp2, Rapgef5, Raph1, Rarg, Rasa3, Rasd1,
Rassf6, Ratnp-3b, Rb1, Rbfa, Rbks, Rbm47, Rbms1, Rcan1, Rcbtb2, Rcl1, Rcn1, Rcn3, Rdh10, Rdx, Reep1, Reep5, Reep6, Relb, Reps2, Retreg1, Rex1bd, Rftn1, Rgs10, Rgs16, Rgs2,
Rgs4, Rgs5, Rhbdf2, Rhd, Rhobtb1, Rhobtb3, Rhoc, Rig1, Riok1, Rmc1, Rmdn2, Rmnd1, Rnase4, Rnaseh2c, Rnd1, Rnf103, Rnf122, Rnf125, Rnf141, Rnf144a, Rnf39, Rnpepl1, Rpa1, Rpe, Rpl12,
RPL31-PS25, Rpl6, Rplp0, Rpp21, RPS3A1, Rps5, Rps6ka3, Rras2, Rrs1-ps9, RT1-Ba, RT1-Da, RT1-Db1, RT1-S3, Rtf1, Rtl6, Rtn4rl2, Rtp3, Rtp4, Rufy3, Runx1, Rxrg, Rybp, S100a11, S100a4, S100a6,
S100a8, S100a9, S1pr1, S1pr2, Sar1a, Sarm1, Sbno2, Scarb2, Sccpdh, Scd, Scg2, Scly, Scn1b, Sco1, Sdc1, Sdc2, Sdf2l1, Sdha, Sdhd, Sdsl, Sec11c, Sectm1b, Selenbp1, Selenoh, Selenoi,
Selenon, Sema3c, Sema4a, Sema4g, Sephs1, Sepsecs, Serpina11, Serpina3c, Serpina3l, Serpina3n, Serpina7, Serpinb1a, Serpinb2, Serpinb6a, Serpine1, Serping1, Sesn1, Sez6, Sfpq, Sfr1, Sfxn5, Sh2d4a, Sh3bgr, Sh3bgrl3, Sh3bp4,
Shmt2, Shpk, Shq1, Sigirr, Siglecf, Sik2, Sirpa, Slc10a1, Slc11a2, Slc13a3, Slc13a4, Slc13a5, Slc15a3, Slc16a13, Slc16a3, Slc17a1, Slc17a3, Slc17a4, Slc1a4, Slc1a5, Slc22a1, Slc22a25, Slc22a8, Slc23a2, Slc25a1,
Slc25a10, Slc25a17, Slc25a21, Slc25a24, Slc25a36, Slc25a48, Slc25a51l1, Slc26a1, Slc29a1, Slc2a2, Slc2a3, Slc30a3, Slc30a7, Slc31a1, Slc33a2, Slc34a2, Slc35a3, Slc35f6, Slc37a4, Slc38a3, Slc39a14, Slc39a4, Slc39a6, Slc39a8, Slc40a1,
Slc41a1, Slc41a3, Slc43a1, Slc44a1, Slc45a3, Slc46a1, Slc4a1, Slc4a4, Slc60a2a, Slc6a6, Slc7a1, Slc7a7, Slc9a6, Slco1a4, Slco1a6, Slco1b2, Slco2b1, Slco3a1, Slpi, Smad7, Smarca2, Smc4, Smc6, Smim1, Smim22,
Smim24, Smlr1, Smoc1, Smpd1, Smpd3, Smpdl3b, SMS-PS, Smtnl2, Smyd2, Smyd4, Snapc2, Snrnp25, Snx10, Snx18, Snx4, Socs3, Sod2, Sod3, Sorbs1, Sord, Sorl1, Sowahb, Sowahc, Sp6, Spats2l,
Spc24, Spc25, Spic, Spin2b, Spink1, Spire1, Spon2, Spsb1, Spsb4, Sqle, Add1, Srf, Srgn, Sri, Srpx, Srsf1, Ssb, Ssr1, Ssx2ip, St13, St3gal1, St3gal4, St3gal6, St6galnac2, St8sia1,
Stab2, Stac3, Stap2, Stard10, Stard4, Stard5, Stat3, Stat6, Stau2, Steap3, Steap4, Stfa2l2, Stimate, Sting1, Stom, Stradb, Stx2, Stxbp6, Sub1, Sucla2, Sult1e1, Suox, Syne2, Synpo, Sys1,
Tacr1, Tagln, Tagln2, Tap1, Tardbp, Tbc1d13, Tbc1d2, Tbc1d31, Tbc1d8, Tbce, Tbl1x, Tbl1xr1, Tcf19, Tcf7l2, Ten1, Tent2, Tex2, Tfcp2, Tfec, Tfpi, Tfr2, Tgfbrap1, Tgm1, Thbd, Thnsl2,
Thrb, Tifa, Timm10b, Timp1, Timp2, Tinf2, Tjp3, Tkfc, Tkt, Tln2, Tlnrd1, Tlr1, Tlr2, Tmcc1, Tmcc2, Tmcc3, Tmed3, Tmem135, Tmem140, Tmem144, Tmem163, Tmem176a, Tmem179, Tmem258, Tmem26,
Tmem33, Tmem38b, Tmem9b, Tmlhe, Tmt1b, Tnfaip2, Tnfrsf1a, Tnfrsf21, Tnfrsf9, Tns3, Tom1, Tom1l1, Tom1l2, Top1mt, Tor3a, Tor4a, Tppp, Trappc9, Trim2, Trim26, TRIM34B, Trim5, Trmt10a, Trmt44, Trpm4,
Tsc22d4, Tsku, Tspan6, Tspan8, Tspo, Tspyl4, Ttc23, Ttc7a, Ttpa, Ttpal, Tuba4a, Tubb1, Tubb2a, Tubb4b, Tubb6, Tufm, Tut7, Twf1, Twnk, Txlna, Uba7, Ube2c, Ube2d1, Ube2e1, Ube2g2,
Ube2h, Ube2i-ps4, Ube2o, Ube2q2, Ubr2, Ubxn2a, Ucp2, Ugcg, Ugt2a1, Unc93b1, Upp1, Urad, Uri1, Uroc1, Usp38, Usp8, Utrn, Vamp5, Vars2, Vasp, Vav1, Vcan, Vcl, Vim, Vipr1,
Vps26a, Vsig10, Vstm2l, Vwa8, Vwf, Wars1, Washc4, Wdfy1, Wfdc21, Whr1, Wsb1, Wwp1, Wwp2, Wwtr1, Xbp1, Xpnpep2, Xpo7, Ypel3, Zan, Zbtb20, Zbtb5, Zc3h12a, Zc4h2, Zcchc7, Zdhhc23,
Zeb2, Zfas1, Zfhx3, Zfp426, Zfp639, Zfp68, Zfp933, Zmiz2, ZNF436, Znrf1, Zscan5b

Gene list: 7d MLX
